# BRD-K42918627_GSK-2126458_LNCAP_3_h_1.11_um

Organism: Homo sapiens
Source: Harmonizome dataset LINCS L1000 CMAP Signatures of Differentially Expressed Genes for Small Molecules
Set type: small molecule perturbation
Association: gene-small molecule associations by differential expression of gene following small molecule perturbation
Measurement: gene expression by L1000 assay

Increased expression (35):
TGFBR3, NAV2, ACTG2, IGFBP1, MT2A, MT1F, MDFIC, LSM5, PDGFRA, PIK3R1, ALDH1A3, MT1M, CXCL6, JCHAIN, SERPINA3, MAOB, TMPRSS3, MT1HL1, MT1E, MT1G, PAPSS2, CFD, APOBEC3B, MT1H, CITED2,
SERPINA5, ANK3, MT1X, IRS2, 1060P11.3, CDKN2A, KIF14, ARID5B, SOX4, NOTCH2NLA

Decreased expression (22):
- PDLIM1 (PDZ and LIM domain 1)
- HBD (hemoglobin subunit delta)
- ALCAM (activated leukocyte cell adhesion molecule)
- MALL (mal, T cell differentiation protein like)
- HEY1 (hes related family bHLH transcription factor with YRPW motif 1)
- PFKFB3 (6-phosphofructo-2-kinase/fructose-2,6-biphosphatase 3)
- SPP1 (secreted phosphoprotein 1)
- MAT2A (methionine adenosyltransferase 2A)
- LMO2 (LIM domain only 2)
- LIMCH1 (LIM and calponin homology domains 1)
- CEACAM6 (CEA cell adhesion molecule 6)
- CEACAM5 (CEA cell adhesion molecule 5)
- TSPYL5 (TSPY like 5)
- GNAS (GNAS complex locus)
- PCDH9 (protocadherin 9)
- CCNE2 (cyclin E2)
- ADM (adrenomedullin)
- AQP1 (aquaporin 1 (Colton blood group))
- SNAP25 (synaptosome associated protein 25)
- DDIT4 (DNA damage inducible transcript 4)
- IGFBP5 (insulin like growth factor binding protein 5)
- S100P (S100 calcium binding protein P)
